# BRD-K32477623

Organism: Homo sapiens
Source: Harmonizome dataset LINCS L1000 CMAP Chemical Perturbation Consensus Signatures
Set type: small molecule perturbation
Association: gene-small molecule associations by differential expression of gene following small molecule perturbation
Measurement: gene expression by L1000 assay

Increased expression (214):
XYLT2, KCND1, DDX23, CEP250, AGO1, DESI1, NFYC, NUDCD3, ASIC1, TMED1, MRM2, PTPN18, GSS, GPN2, KDM8, BRD3OS, RCC1L, FOXA1, RANBP3, TXLNA, SAMM50, TBL1X, CELF1, POMZP3, CSTPP1,
RABGGTA, LY6E, ZNF783, PRAME, POLD2, NOTCH2, EXOSC10, TCF20, SMG9, NF2, CTDP1, KEAP1, FHIP2B, DDB2, SMARCC2, WNT5B, CFD, TRIM68, C1orf35, ARHGAP1, EXOSC7, MC3R, RTCB, CTDSP1, HCFC1,
KRT15, RAD54L2, EIF4ENIF1, DRAP1, PPP1R26, ZNF282, GPR171, ZNF287, SNRPD3, DNPH1, FASTK, HAUS5, INSL4, BRD7, PSMD11, ARFGAP2, FSCN1, ZHX3, TLE2, KIAA0319, PMAIP1, VPS35L, MYG1, STAMBP, MCM3,
CBX5, MCM7, UBOX5, THOC5, NIT1, DDX52, PRSS21, DNALI1, CLXN, GTPBP1, NSD1, SYT13, PPIL2, BAZ1B, COMT, PRSS16, BMS1, SYNRG, COPZ1, NDUFB2-AS1, NCKIPSD, HLA-DRB6, IFT70A, OGFOD2, FKBP4,
LALBA, DNAL4, NAT10, MDC1, PSME3, USP22, DUS2, FGFR1, EVA1B, NDE1, CEP164, LRRC23, SNED1, KRT18, EML3, KIR2DL4, TMPRSS6, PHIP, SCGB1A1, ENTREP3, TTC21B, LBR, C2CD3, POLR1E, TFF3,
PYCR1, LRP5L, CDK5RAP1, AGBL2, ZNHIT2, GALE, C11orf68, IMPDH1, FRK, EDC4, ETV5, TOR3A, MMP27, MPI, POLDIP3, NLRX1, GOLGA1, HARS2, NUDC, PI15, PHB2, CHD8, NFS1, MKS1, PF4V1,
XRCC1, IQCH, EIF3G, ENTPD3, DDX56, CTDNEP1, HGSNAT, CYBC1, ADRM1, TIMELESS, SDC4, TRIM44, PES1, STAT5A, CYP2F1, ERCC3, VAV1, CYB5R3, PLCB2, FAHD2A, DPM3, RAB36, UNKL, RASL12, FBXW4,
ZNF467, MZT2A, PTCD1, FKBP9, SLC4A2, DCAF1, OBP2A, SSTR4, SCRN1, ORAI3, LRP8, NKIRAS2, LRRC14, PHF10, TMEM161A, VPS39, ZNF609, GGA3, HIP1R, RNPEP, TFE3, NPHP4, CBY1, SLC22A5, LPA,
ERICH1, BCAN, FAM50B, KIF3B, MYO19, PCDHGA9, NFRKB, SPATA20, PTPN9, EPS8L1, WRAP53, PPP1R17, TNFRSF1A, ANP32B

Decreased expression (163):
GAP43, MYL12A, MOAP1, TNNT2, TMEM50A, ISCU, ADGRB3, RPS10, TMEM38B, MYOZ2, ENOPH1, ENOX1, NUDT15, SPRING1, RB1CC1, NAA16, PHF11, GPN3, SH3YL1, TNFAIP3, NEFM, NMRK2, SORT1, SERINC1, HOXA4,
OSTM1, BCAS2, PPP2CA, NEUROD6, UBE2K, PKIA, RB1, CD164, PHOX2B, SERPINB8, STMN2, SCN3B, DBH, DYNLT3, CALD1, IKZF5, LAMTOR3, MTRF1, COX7B, RBFOX1, TPT1, HAND1, ALDH7A1, HAND2-AS1, GLRX5,
ATP8A1, NPY, CYP19A1, STARD13, SPRYD7, SAP30L, NDUFA5, ERC2, COX6A1, NPR3, ACTN2, SLC28A3, CUL2, ARL1, TUBA1B, SUB1, SEPTIN10, TOMM20, GPC4, VPREB1, TMED7, HMGCS1, PREPL, ARPP21, RETN,
RAPGEF5, PDLIM3, TMSB10, ACE2, USPL1, TBCC, ACTA1, CHIC2, CREG1, ACP1, E2F8, ACSS3, UGCG, IL21R, VCAM1, MDH1, MYH8, CDKN2B, SLC25A32, MCL1, SORL1, SLC31A1, CEPT1, ACVR2A, ISCA1,
LYPLA1, FOXN3, RAPGEF4, CDR2, CLIC4, ARL8B, COX7A2, OAZ1, RUNDC3B, UCN, RAB5A, MEF2A, GOT1, FERMT2, COX5B, SC5D, NUTF2, YPEL5, SPIN1, PAWR, OPTN, UBE2B, B3GNT2, ST6GALNAC5, ITGAV,
CYP46A1, HIVEP2, CCRL2, GHITM, HSPA9, YME1L1, ANKRD1, DEPP1, COLQ, HADHB, SSR3, RPIA, ERP44, AZIN1, JMJD6, CGRRF1, WASF1, TMEM267, PGF, PJA2, CYP51A1, GPR65, HPCAL4, C1orf54, SLC7A9,
MEG3, B3GALNT1, TOX, MGAT4A, AP3S1, HPRT1, HSPE1, TFB2M, CCL20, PPP3R1, LAPTM5, RPL26, COQ10B
